# Acvr1 KO mouse GSE46689 sample 2520

Organism: Mus musculus
Source: Enrichr library Gene Perturbations from GEO
Set type: genes differentially expressed after knockdown, knockout, mutation or overexpression of the named gene
Resource: http://www.ncbi.nlm.nih.gov/geo/

Up-regulated or higher (345):
Grina, Ednra, Chmp4b, Ednrb, Rps26, Rps10, Col1a1, Dbp, Oasl2, Plvap, Slc24a3, Gsto1, Rpl36a, Rn18s, Olfm1, Myh11, Psap, S100a11, Ramp2, Ssr4, Ppic, Glrx, Hba-a1, Dcn, Eif2a,
Cpe, Rabac1, Nbl1, Rpl18a, Atp5mc2, H3f5, Csrp1, Rpl31, Slco2b1, Ifitm3, Agrn, Dpt, Antkmt, H3c13, Selenop, Chchd10, Rpl26, H3f3b, Rps3, Ckb, Thy1, Rras, Sun2, Cox7a2l, Scamp2,
Hint2, Trappc2l, 2410006H16Rik, Saa3, Gab1, Smim19, Mgp, Idh2, Serpina1e, Emp1, Rps7, Cd81, Armcx2, Pls3, Cst3, Imp3, Gabarap, Ctsb, Rbbp9, Adamdec1, Grn, Col16a1, Pcbp2, Myl6, Pfdn5,
Brk1, Glg1, Epdr1, Rnase4, Lrrc17, Laptm5, P2ry14, Tmem86a, Ufc1, Spp1, Rps16, Hbp1, Rpl10a, Errfi1, Tmem176b, Pros1, Prkacb, Arl6ip1, Ddah2, Prxl2a, Atraid, Cyp27a1, Tfcp2l1, Rarres2, Btg1,
Wfdc2, Sult1a1, Sema5a, Mgst1, Acadm, Sqstm1, Timp1, Rpl39, Zkscan17, Bgn, Fblim1, Vcl, Cdk5rap3, Zfp36l1, Gstm5, Fbxo6, Ccs, Adh1, Klhl24, Ftl1, Eif1, Col1a2, Prnp, Acadsb, Fbln1,
Ndufa1, Prr13, Gm6548, Hmgcs2, Marcks, Angptl7, Hspg2, Ech1, Hbb-bs, 2310033F14Rik, Rhob, Aqp1, Lipa, Reep3, Serping1, Pdgfra, Ctdsp2, Snhg18, Dazap2, Sfrp4, Zfand3, Hsd3b7, Tshz1, Eef2, Igfbp5,
Ifitm2, Gm4832, Rab31, H6pd, Capns1, Sesn1, Rpl32, Axl, Osbpl9, Tmem200b, Gm6988, Fstl1, Erdr1x, Tceal9, Nop53, Tmem50a, Hbb-bt, Rplp2, Use1, Dkk3, Serpine2, Dstn, Fcer1g, Sftpd, Col6a2,
Cd93, Mylk, Serinc3, Plpp3, mt-Co2, Ctse, Clec2d, Rpl22, Lrpap1, Tbc1d22a, Maf1, Aldh2, Aip, Cops9, Atp6ap1, Olfml3, Igfbp4, Atp1a1, B2m, Cd63, 4930533K18Rik, Lgmn, Emp3, Myadm, Ndufa6,
1110038B12Rik, Cggbp1, Sem1, Lcn2, Ypel3, Mib2, Rhobtb1, Cd164, Tmem242, Lbh, Sh3bgrl, Nid1, Rnaset2b, Lgals1, Adamts2, Rps2, Rin2, Col6a1, H2-D1, Lamp2, Vkorc1, Rpl19, Ifi27l2a, Mmp2, Cldn10,
Aebp1, Scara3, Fxyd6, Grb7, Serpinf1, Col5a1, Ramp1, Ppib, Nupr1, Gm10029, Igfbp7, Aox3, Ndufa7, Ifitm1, Egr1, Asb2, Htra1, Col3a1, Ly6e, Gabarapl1, Klf9, Aldh6a1, Ubl5, Trp53inp1, Supt4b,
Tmsb10, Rps12-ps24, Rgma, Ndn, Gpx1, Npc2, Serf2, Sec61g, Myl9, Cavin2, Mmp14, Lgals3bp, Eef1b2, Rpl28, Msrb2, Tmbim6, Txnip, S100a9, H1f2, Spop, Ctsk, Tmsb4x, Rpl29, Cox4i1, Ifi27,
Esam, Tgfbi, Bdh2, Itm2b, Timp2, Entpd2, Igfbp3, Higd2a, Mdk, Ip6k1, Gstm2, Sparc, Dynlt3, Cnpy2, Zfas1, Rpl3, Scara5, Ltbp4, Nrep, H2-T23, Pik3r1, C3, F2r, Mmp23, App,
Lgals3, Eif3f, Ndufa13, Gm12816, Rpl24, Ak3, Rps5, Uba52, Phpt1, mt-Atp6, Itgb5, Samd9l, Erp29, Ddit4l, Lamtor4, Gstk1, Rps8, Gdpd3, P4hb, Rpl34, Rnf130, Rps3a1, mt-Nd4, Igfbp6, Osr2,
Col18a1, Krt23, Prap1, Tril, Rps12, Laptm4a, Cox6c, Ubxn1, Lum, Maged2, Rasd2, Nenf, Mfge8, Fcgrt, Rps6, Rps29, Sprr2f, Sec11a, Ier3, Lox

Down-regulated or lower (255):
1810055G02Rik, Acly, Acod1, Actb, Actg2, Actn1, Adissp, Adora2b, Alyref, Anxa2, Anxa3, Aoc1, Appbp2, Aprt, Arpc5, Ass1, Atp5f1b, Atp5f1c, Atp5mc3, Bag3, Bzw2, C1qbp, Calm3, Ccdc86, Cct3,
Cct6a, Cdca7, Cdv3, Cebpb, Chchd1, Cnih4, Cox10, Cox6a1, Coxfa4, Cryab, Csrp2, Cstb, Ctps1, Cxcl14, Cyc1, Dcakd, Dctd, Dctpp1, Ddx39b, Des, Dgat2, Dio3, Dnajb1, Dynll1, Eef1e1,
Eef1g, Eif3d, Eif3g, Eif4a1, Eif4a3, Eif4h, Eif5a, Eno1, Erh, Etf1, Ets2, Exosc1, Farsb, Fen1, Fhl1, Fkbp4, Fmo1, Fst, G3bp1, Gar1, Gars1, Gdf10, Gfer, Gja1, Gjb2,
Gm10145, Gpx3, Gspt1, Gtpbp4, Guca2b, H2ac10, H2ac11, H2ac12, H2ac13, H2ac15, H2ac20, H2ac22, H2ac7, H2az1, Hat1, Hdgf, Hint1, HIST1H2AP, Hmgb2, Hmgn1, Hmgn2, Hnrnpab, Hnrnpc, Hspa8, Hspa9,
Hspb8, Hspd1, Hsph1, Id1, Jmjd6, Krtcap2, Lamc1, Ldha, Limk1, Lmna, Lsm3, Lsm8, Ly6a, Maged1, Mak16, Mapre1, Mcm5, Mdh2, Mfn2, Mif, Morf4l2, Mpi, Mrpl12, Mrps12, Mrps17,
Mrto4, mt-Cytb, Mt1, Mthfd2, Ndufa10, Ndufab1, Ndufb6, Ndufv1, Ngef, Nhp2, Niban2, Nme1, Nmt1, Nop10, Npy, Nt5dc2, Nudc, Nup205, Odc1, Ostf1, P4ha2, Pa2g4, Pak4, Parm1, Pbk,
Pcbp4, Pfdn2, Pgp, Phb2, Phf5a, Pim3, Pkdcc, Plk1, Pno1, Polr2l, Ppa1, Ppia, Ppid, Ppif, Ppp2ca, Prdx2, Prelid3b, Prkg2, Prmt1, Prss28, Prss29, Prss35, Psat1, Psma2, Psma7,
Psmb3, Psmb4, Psmc2, Psmc4, Psmc5, Psmd1, Ptn, Pum3, Pmp22, Rab32, Ranbp1, Rangap1, Rpa1, Rpl12, Rpl27, Rpl35, Rpl36al, Rpl38, Rpl41, Rpl9, Rplp1, Rpn2, Rps11, Rps15, Rps27a,
Rps27l, Rrm2, Rrp12, Rsl1d1, S100a8, Sav1, Sct, Sec13, Selenoh, Serpinh1, Sif1, Sipa1l1, Slc25a5, Slc30a2, Slc6a6, Smn1, Snrpd1, Snrpd2, Snrpd3, Spink1, Srm, Srsf1, Srsf2, Srsf7, Ssr2,
Stip1, Strap, Syvn1, Tac2, Tagln2, Tbcb, Tfdp1, Thyn1, Timm17a, Timm8a1, Tmem97, Tnfaip1, Tnfrsf12a, Trmt61a, Tuba1b, Tubb4b, Tubb5, Tubb6, Tufm, Ubap2, Ubb, Ubb-ps, Ube2o, Uhrf1, Uqcr10,
Uqcrc2, Vcp, Xpnpep1, Ybx1, Zyx

Study: GSE46689
